Set: NTSR1 knockdown 96h A549
Species: Homo sapiens
Database: Enrichr library L1000 Kinase and GPCR Perturbations
Set type: genes differentially expressed after knockdown, knockout, mutation or overexpression of the named gene
Resource: https://clue.io/

Up-regulated or higher (300):
ABCC8, ACKR2, ADAM18, ADAMTS8, ADRB2, AOC4P, APAF1, APMAP, APOLD1, ARHGEF4, ARNT, ATP8B3, ATRX, AVPR1A, B3GNT2, BBS7, BCKDK, BMP8B, BTBD7, BTRC, CA3, CACNA1E, CASQ1, CCDC81, CCIN,
CCL27, CDADC1, CDC14A, CDHR5, CDKL5, CDX4, CFAP74, CHEK1, CNR1, CNTN2, CRACDL, CRYBA1, CSF3, CTNNB1, CUL9, CXCR1, CYLD, CYP2A7P1, CZIB, DCLRE1B, DDOST, DDR1-DT, DENND4C, DGCR6L, DHODH,
DIPK1A, DNAH17, DNAH2, DNAJC17, DSC3, DTNB, DUOX2, DYNC2LI1, ECI1, EDA, EDN2, ELAC1, ELOVL5, EPAS1, EPB41L4A, EPB41L4A-DT, EPS15L1, ESRRB, EVI5, FAM106A, FAM120C, FAM149B1, FAM174B, FASTKD4, FBXW4P1,
FOXD3, FRAT2, FRMPD1, GALR2, GARNL3, GFI1, GHRH, GJC1, GMEB1, GNAT2, GOLGA6A, GPATCH4, GPR173, GPR4, GPR68, GPR88, GRB7, GRID2, HABP4, HBE1, HES2, HHIPL2, HLX, HPS6, HRH4,
HTR7, IDI2-AS1, IFNA7, IKZF1, IL9R, IRGC, ITGAL, ITGB1BP2, KAZN, KCNIP2, KCNN3, KIAA0408, KIAA1661, KIF25-AS1, KLF17P1, KLF3, KLK10, KRTAP9-9, L3MBTL1, LAMB4, LARS1, LILRA2, LOC100127886, LOC100131825, LOC100287387,
LOC100287590, LOC100506469, LRRC19, LRRC3, LRRN2, LTC4S, LTF, MAGOH2P, MAMLD1, MAPK4, MB, MBD3, MBTD1, MLLT1, MLLT10, MLNR, MLXIP, MMP24, MRPL41, MSH4, MTRF1L, MTTP, MUSK, MYB, MYL12A,
MYOM1, MYT1, NABP1, NAG18, NBR2, NEURL1, NEUROG2, NLGN4Y, NME6, NMT2, NOL7, NOX3, NPBWR2, NPRL3, NR1H4, NR2C1, NR6A1, NRAP, NUSAP1, ODAD2, OGA, OLAH, OPRM1, OR12D2, OR2S2,
OR3A1, OR3A2, OVOL1, P3H3, PCDHB17P, PCDHGA11, PCSK6, PDE7B, PGRMC2, PHKB, PI15, PI4K2A, PKD2L2, PLA2G2E, PLA2G2F, PLPPR4, PLSCR2, PPIP5K1, PPM1E, PPP2R3B, PPY2P, PRLR, PRR34, PSTPIP2, PTGIS,
PTPRJ, PTTG2, QPCTL, RAD17, RAD52, RARB, RAVER2, RBFA, RECK, RGS11, RGS14, RGS19, RNF2, RNF208, RPL5, RPS2P45, RSPH14, RTF2, RXFP3, SARS2, SEPTIN4, SH3PXD2A, SHH, SIKE1, SLC12A4,
SLC23A2, SLC25A42, SLC4A5, SLC52A1, SLC6A2, SLC6A7, SLCO1A2, SLITRK3, SMG1, SNX29, SOCS1, SOX2, STK10, STK38, SYCE1L, SYN1, SYNGR4, SYT12, TAAR5, TAPT1, TAS2R10, TAS2R14, TAS2R7, TBX10, TEDAR,
TGFB2, TLR2, TLX2, TMEM94, TNFSF15, TNP2, TNR, TREM1, TREX2, TRPC6, TSC1, TTBK2, TTC22, TTF2, TTLL5, TUBGCP2, TUBGCP4, TXNIP, UPB1, UQCRB, USP34, VENTXP1, VN1R1, VPS13D, WDR25,
WDR73, WNK1, WNT1, WNT16, WNT3, XRCC4, YWHAH-AS1, ZBED4, ZBTB7A, ZC3H7B, ZEB1, ZFHX2, ZFR2, ZMAT5, ZNF197, ZNF221, ZNF440, ZNF471, ZNF586, ZNF688, ZNF696, ZNF74, ZNF81, ZNF814, ZNF816

Down-regulated or lower (300):
RAD51AP1 RRAGA DGKQ MTDH SS18L1 ZDHHC18 EHBP1L1 ALG3 PGRMC1 FBXO22 SH2D1A CLP1 PHOX2B TMEM132A NF2 RGS17 NIF3L1 CEMP1 RER1 BAG4 ABCA5 TAF12 BCL2L11 UCP3 PNLIP
CALM2 PKP1 FUZ DTYMK RIPK2 FGF16 LOC100128640 RPLP1 RPL19 RPL37 MNX1 CYLC1 GDF15 NOL9 ULBP2 KLHDC10 AARS1 UBE2V2 ACTN4 PACSIN2 KCNK7 ADRB3 FAM66D ETV1 RPS23
ACAD10 IDH1 RPS12 NDUFA9 COL9A2 AK2 RPS27 PROZ SCTR PRORP SLC7A8 PSMD13 ROS1 MAP3K10 ITGA10 SNAPC2 RHOQ GSTT2 PRSS3 SEC31A HNRNPR NPAS1 TM9SF4 IDS SYDE1
ZWINT STAG2 CFAP70 SOX15 GPT PSD KHDC1L PPP1R17 KLHL21 IGHA1 PIGQ HDAC7 MTHFR IMPG2 PHB2 ABCB8 LOC80054 PBLD SPCS1 LASP1 PLPPR2 PACRG CXCR6 SNRNP200 MED8
SEPTIN8 TGDS SPHK2 HSPA12A GPR31 IKZF4 ARAP1 HCFC1 TOR1A PSMD1 MDFI METTL1 UTP11 MITF SRPX2 B3GNT4 NCAPD3 ZBP1 ECHDC1 PROCR MINK1 NUCLEOLIN NDEL1 RPL39 BORCS6
LMNA CACNB3 HMGB1 DRC4 DBNDD1 CFL1 ADAM15 TBK1 ZMYM2 INPPL1 LFNG PSMB5 RAB1B RPL30 SF1 ENOPH1 ABCA11P SLC38A2 ALKBH1 MCUR1 IQSEC1 SMG5 RITA1 JAK2 SH3BP1
CHRNA6 ENDOU SPTLC1 ASF1B CD320 PSMB6 H2BC6 NT5M CROT CRYGC KCNAB3 GORASP1 OCRL GSK3B LDHB SLC25A6 TIAL1 STOML2 DUSP13B RPSA CTDP1 PSPC1 LOC100129648 HTR6 SULT4A1
LOC100507630 PRSS23 IL36R NT5E BRCC3 ALLC TRPM8 PIK3R4 BCL3 SS18L2 NDC1 HIC1 AMMECR1 MON2 SLC5A5 OTUD3 RAB27B FLRT2 DPYSL2 COLGALT2 GCA CHAD APEX1 ZSWIM8 ENTPD6
ACAT1 AQP2 FGF18 CSN3 TREX1 SOS2 ACAA1 EEF1G H2AX IL22 RPS27L SHBG PRKAB1 SEMA4F HKDC1 AMIGO2 ORC5 ALAS1 PFDN1 ZNF646 CPLX2 PCLAF NSL1 RNF121 TUBA4A
PRKN UBE2E3 KCNC2 RAD51C PNMA2 SDHC FNDC8 SPEF1 CAND1 YIPF2 FOXM1 OR12D3 PRSS1 PFN1 IL17RC MKLN1 XBP1 PCBD1 TUBG2 MMP14 IER2 PAX9 ACKR5 AVP SFRP5
DLEU1 MRPS22 BCAP31 HNRNPUL2 HGC6.3 TCF15 RTL8A GTF3C5 EGLN2 ARL8B CAMK2B ARFIP2 POU5F1B SAP130 TARBP2 MYL10 NUP107 DMTN GZMK CPAP HTR5A SEC24C CCNB1 EPS8 ATP1B1
ASTE1 FASTKD3 FOXB1 JTB ZFP37 NME1 CRYBB2P1 SCARB1 CALCOCO1 WDR59 PIGC DOCK10 ACP2 UTP20 RPL7A RANBP2 THOP1 CABP2 WDR12 VPS8 ABCB9 DYRK1B NPRL2 SIM1 POLD2
